BRAF knockdown 96h HEPG2
Homo sapiens, Enrichr library L1000 Kinase and GPCR Perturbations

Set type: genes differentially expressed after knockdown, knockout, mutation or overexpression of the named gene
Resource: https://clue.io/

Up-regulated or higher (300):
ABHD6, ACKR5, ACRV1, ACVR1B, ADAM11, ADAM22, ADAM5, ADAMTS13, ADAMTS20, ADCY6, ADGRF1, ADRA1A, AGGF1, AKAP6, ALPI, AMELX, APBB3, ARHGAP1, ARID4B, ARK2N, ARL15, ASMTL-AS1, ATF7, ATP2B3, ATP6V0A2,
B3GALT1, BAIAP2L2, BBS10, BMP8B, BPNT1, BPY2, BTNL3, C1orf115, C2CD2L, C2CD3, C3orf36, CAMKV, CASP10, CASQ1, CASS4, CBX2, CDH12, CDK3, CDK5R1, CDKL1, CEP135, CEP152, CEP97, CFAP74, CNGB1,
CPLANE2, CRYBG2, CYP2U1, CYP3A4, CYP3A43, DGCR8, DGKE, DIAPH2-AS1, DISC1, DLGAP1, DLX4, DMC1, DNAH2, DNAH3, DNAH9, DNAJC28, DOC2B, DOCK5, DRD2, DRD3, DRP2, EFCAB6, EFR3B, ELK1, ELK4,
ELMO2, ENGASE, ENTREP3, EPB41L4A-DT, ERC2-IT1, ERN1, ESRRA, FAABTP, FAM204A, FAN1, FBXO42, FBXW10B, FEM1B, FFAR3, FGF21, FLJ11292, FLJ11710, FN3K, FNDC11, FRMD4A, GABRA4, GDNF, GNAT3, GOLGA6A, GP6,
GPATCH2L, GPR32, GPR50, GRIK4, GRIN2B, GRIP1, GRK3, GRM1, GUCY1A2, GUCY2D, HCRTR2, HERC2P3, HES2, HIPK3, HOXA3, HYDIN, IBA57, IFNA6, IFNA7, IGH, IKZF1, IL3, ITFG1, ITFG2, KALRN,
KANK3, KANSL3, KCNB2, KCNV1, KIAA0509, KIF17, KIF2A, KIR2DL1, KIR2DL4, KIR2DS3, KIR2DS4, KIR3DS1, KLF8, KLHL1, KLHL20, KMT2D, KPNA5, LATS1, LILRP2, LIMS3, LINC01558, LNPEP, LOC100093698, LOC100131510, LOC100507164,
LOC284244, LOC646934, LOC647070, LOXL1, LY6G6E, MAGEB3, MAN1A2, MAP3K2, MAPK11, MAU2, MBL1P, MC2R, MCF2, MCM3AP, MED25, MFAP2, MGAT5, MRTFA, MTMR10, MTMR3, MTNR1A, MYCNOS, MYO7B, NCR2, NEUROD4,
NPFF, NPHP1, ONECUT1, OR7C1, OSBP, OSBPL7, PAX3, PCDH11X, PCDHB1, PCDHGB6, PDE6A, PEX16, PIK3C3, PIK3R3, PKD2L2, PLA2R1, PLAAT2, PMFBP1, PMS2P4, PPARA, PPBPP2, PPFIA2, PRDM9, PRP4K, PSG11,
PSG2, PSG7, PTPN1, PTPN21, PTPRU, PVT1, R3HCC1L, RAB40A, RAB40AL, RAB40C, RAD52, RASGRF1, RASSF8, RBM48, RNF6, RPAP2, RPS14, RPS6KA6, RREB1, RRH, RTF1, RUNX2, SBF1, SCARB1, SCN10A,
SCN8A, SCYL2, SEMA3D, SH2D3C, SHC3, SIGLEC7, SIM1, SIRT4, SLC25A16, SLC25A30, SLC33A1, SLC39A9, SLC4A5, SLC52A1, SLC5A5, SMAD5-AS1, SMARCA2, SNX13, SOS2, SP1, SP2, SPACA1, SPICE1, SPIN2A, STRN,
SUPT7L, SYF2, TAPT1, TAS2R14, TAS2R16, TAS2R3, TAS2R8, TBR1, TBX1, TBX5, TBXA2R, TECTA, TGFB2, TNNI3K, TNR, TPSG1, TRAF6, TREH, TRIP11, TRPC7, TTC22, UNC5C, URGCP, VENTXP1, WNT11,
WNT2B, YTHDC2, ZBED4, ZBTB7A, ZIC4, ZKSCAN5, ZKSCAN8, ZNF133, ZNF205-AS1, ZNF214, ZNF224, ZNF235, ZNF334, ZNF337, ZNF343, ZNF460, ZNF493, ZNF613, ZNF668, ZNF692, ZNF695, ZNF749, ZNF79, ZNF8, ZSCAN2

Down-regulated or lower (300):
AAAS, AAMP, AAR2, ABCB8, ABCG4, ACOX3, ACR, ACSL6, ACTB, ACTG1, ADK, AGFG1, AKAP8, ALKBH1, AMN, ANKMY1, ANXA2P1, ANXA2P3, APOL5, ARMH3, ARPIN, ART1, ASIC4, ASMT, B4GALT1,
BCL9, BFSP2, BLTP3B, BNIP3, BOP1, BRF1, BTBD7, BTN1A1, C13ORF41, CACNA1I, CAV3, CCDC70, CCDC85B, CCDC9, CCIN, CCZ1, CDK5RAP2, CEMP1, CENPO, CER1, CETN1, CFL1, CHRD, CHRNA4, CINP,
CLN6, CLTA, CNOT9, CNPPD1, COL19A1, COPB2, CPLX2, CPNE6, CRYBA4, CST8, CSTF3, CTDSPL, DDX18, DDX28, DGUOK, DKFZP434A062, DNAJB12, DOCK6, DPY19L1, DUSP13B, DYM, EEF1AKMT2, ENTR1, ERCC2, ETV2,
EXOSC2, EXTL1, FAM110D, FAM120A, FAM174C, FAM215A, FER1L4, FGF16, FKBPL, FNDC8, FOXB1, FOXD3, FOXN1, FRAS1, FTL, GABRR2, GALK1, GDF15, GEMIN4, GFER, GIPR, GLP2R, GLRA1, GMEB1, GNL3LP1,
GPR107, GPR25, GPR31, GPR37L1, GUCA1B, H2AC4, H2BC3, H4C13, H4C7, HAND2, HCN2, HEYL, HLA-DOA, HNRNPK, HTR1D, HTR6, HTT, HYAL2, HYAL3, IKZF4, IL1RAPL1, IL37, IPPK, IRGC, KAZALD1,
KCNA3, KCNC2, KCNQ1DN, KPLCE, KRT23, KRT8, LAMC3, LAP3, LIM2, LINC01711, LOC100131532, LOC100506571, LOC79999, LPAR4, LPGAT1, LRRN2, LRTM1, MAGEL2, MAML3, MAP4, MAPK4, MAPKAPK5-AS1, MBIP, MED20, METTL5,
MOS, MPL, MPZ, MRPS18C, MRPS2, MUC3A, MYL10, MYL4, MYOG, NAGLU, NCOR2, NIN, NKX2-8, NKX6-1, NOP14-AS1, NOP56, NPAS3, NPHS1, NRDC, NTN3, NUP188, NUP214, NUP54, OPRL1, OR2S2,
OR7A17, OXCT2, PABPC1, PAPPA, PART1, PBRM1, PCBP3, PCNA, PCYT1B, PFN1, PGAM1, PGK2, PIGO, PIGQ, PIK3R2, PIK3R4, PIN1P1, POLR2C, POTEKP, POU3F4, PPIA, PPP6R3, PRCP, PRDM11, PRDM8,
PRRC2A, PSMA7, PSMB5, PSMD13, PSMD9, PSPN, PTBP1, PTGER3, PUF60, QTGAL, RAB3B, RBP3, RCC1L, REN, ROR1, RPAIN, RPL12, RPL23, RPL24, RPL27, RPL34, RPL7, RPL7A, RPLP1, RPLP2,
RPP30, RPS10, RPS15A, RPS16, RPS19, RPS27, RPS27A, RPS3A, RPS4X, RPS4Y1, RPS6, RPS7, RRP1B, RRP7A, RRP9, RXFP3, S100A13, SARDH, SELENOF, SEMA3B, SHLD2, SHPK, SIGLEC8, SIGMAR1, SLC16A3,
SLC19A3, SLC22A6, SLC2A4, SMAD9, SNHG14, SNTB2, SOX15, SPTAN1, SRC, STAG2, STIM1, SYNCRIP, TARBP2, TBL1Y, TBL3, TEDAR, THUMPD1, TIMP1, TLE6, TMA16, TMEM11, TMEM115, TMEM121, TNK2, TNXB,
TRAF2, TRIM14, TRMO, TRMT61A, TRPM3, TSR2, TUBA1C, TUBA3C, TULP1, TXNDC9, U2AF2, UCN, UTP20, VAX2, VCP, VIPR2, VPS13A, VRK2, VSX1, XCR1, ZC3H15, ZMYM3, ZNF142, ZNF646, ZNF771
